SB-224289
Homo sapiens, Enrichr library Proteomics Drug Atlas 2023

Set type: proteins whose abundance changes after treatment with a compound
Resource: https://www.nature.com/articles/s41587-022-01539-0

Up-regulated or higher (148):
- OSMR (oncostatin M receptor)
- SLFN5 (schlafen family member 5)
- B4GALT5 (beta-1,4-galactosyltransferase 5)
- PPP1R15A (protein phosphatase 1 regulatory subunit 15A)
- APOB (apolipoprotein B)
- LAMC2 (laminin subunit gamma 2)
- TNFRSF21 (TNF receptor superfamily member 21)
- FBXW2 (F-box and WD repeat domain containing 2)
- MFGE8 (milk fat globule EGF and factor V/VIII domain containing)
- IDI1 (isopentenyl-diphosphate delta isomerase 1)
- TSPAN15 (tetraspanin 15)
- TAX1BP1 (Tax1 binding protein 1)
- P2RX4 (purinergic receptor P2X 4)
- ABHD2 (abhydrolase domain containing 2, acylglycerol lipase)
- FDFT1 (farnesyl-diphosphate farnesyltransferase 1)
- ITM2B (integral membrane protein 2B)
- TNFRSF10D (TNF receptor superfamily member 10d)
- PDCD4 (programmed cell death 4)
- ACAT2 (acetyl-CoA acetyltransferase 2)
- APP (amyloid beta precursor protein)
- SERPINE1 (serpin family E member 1)
- PCDH1 (protocadherin 1)
- UNC5B (unc-5 netrin receptor B)
- UGCG (UDP-glucose ceramide glucosyltransferase)
- SQLE (squalene epoxidase)
- SLC16A6 (solute carrier family 16 member 6)
- H1-0 (H1.0 linker histone)
- TM7SF2 (transmembrane 7 superfamily member 2)
- NPDC1 (neural proliferation, differentiation and control 1)
- JAG1 (jagged canonical Notch ligand 1)
- SLC43A2 (solute carrier family 43 member 2)
- HMGCS1 (3-hydroxy-3-methylglutaryl-CoA synthase 1)
- SDC4 (syndecan 4)
- CLDND1 (claudin domain containing 1)
- MFAP3L (microfibril associated protein 3 like)
- TNFRSF10B (TNF receptor superfamily member 10b)
- MVD (mevalonate diphosphate decarboxylase)
- CRIM1 (cysteine rich transmembrane BMP regulator 1)
- KLK7 (kallikrein related peptidase 7)
- CALCOCO2 (calcium binding and coiled-coil domain 2)
- LAPTM4A (lysosomal protein transmembrane 4 alpha)
- HSD17B7 (hydroxysteroid 17-beta dehydrogenase 7)
- MLXIPL (MLX interacting protein like)
- CTSL (cathepsin L)
- F2R (coagulation factor II thrombin receptor)
- IGSF8 (immunoglobulin superfamily member 8)
- KCNN4 (potassium calcium-activated channel subfamily N member 4)
- TINAGL1 (tubulointerstitial nephritis antigen like 1)
- LRP12 (LDL receptor related protein 12)
- IL6ST (interleukin 6 cytokine family signal transducer)
- NTN1 (netrin 1)
- ALDOC (aldolase, fructose-bisphosphate C)
- SLC20A1 (solute carrier family 20 member 1)
- PCSK9 (proprotein convertase subtilisin/kexin type 9)
- F10 (coagulation factor X)
- SC5D (sterol-C5-desaturase)
- ANKRD36 (ankyrin repeat domain 36)
- MVK (mevalonate kinase)
- ITM2C (integral membrane protein 2C)
- FAT1 (FAT atypical cadherin 1)
- PLK4 (polo like kinase 4)
- DHCR7 (7-dehydrocholesterol reductase)
- LRP10 (LDL receptor related protein 10)
- SCD (stearoyl-CoA desaturase)
- LIFR (LIF receptor subunit alpha)
- RNF145 (ring finger protein 145)
- LTBR (lymphotoxin beta receptor)
- IL13RA1 (interleukin 13 receptor subunit alpha 1)
- TMEM41B (transmembrane protein 41B)
- RNF130 (ring finger protein 130)
- MYRF (myelin regulatory factor)
- C1QTNF3 (C1q and TNF related 3)
- PDE9A (phosphodiesterase 9A)
- DNAJC30 (DnaJ heat shock protein family (Hsp40) member C30)
- NRP1 (neuropilin 1)
- SERINC3 (serine incorporator 3)
- KCNK5 (potassium two pore domain channel subfamily K member 5)
- FGFBP1 (fibroblast growth factor binding protein 1)
- AGPAT4 (1-acylglycerol-3-phosphate O-acyltransferase 4)
- FDPS (farnesyl diphosphate synthase)
- PLD3 (phospholipase D family member 3)
- LDLR (low density lipoprotein receptor)
- HMOX1 (heme oxygenase 1)
- RNF149 (ring finger protein 149)
- SLC38A2 (solute carrier family 38 member 2)
- TNFRSF1A (TNF receptor superfamily member 1A)
- NDFIP1 (Nedd4 family interacting protein 1)
- DDR1 (discoidin domain receptor tyrosine kinase 1)
- NCOA4 (nuclear receptor coactivator 4)
- NKD2 (NKD inhibitor of Wnt signaling pathway 2)
- FGFR4 (fibroblast growth factor receptor 4)
- AREG (amphiregulin)
- NEO1 (neogenin 1)
- LSS (lanosterol synthase)
- DGCR2 (DiGeorge syndrome critical region gene 2)
- TNFSF9 (TNF superfamily member 9)
- CCDC158 (coiled-coil domain containing 158)
- TMEM200A (transmembrane protein 200A)
- ADGRG6 (adhesion G protein-coupled receptor G6)
- SREBF2 (sterol regulatory element binding transcription factor 2)
- SLC6A17 (solute carrier family 6 member 17)
- ADCY10 (adenylate cyclase 10)
- ERBB3 (erb-b2 receptor tyrosine kinase 3)
- SPINT2 (serine peptidase inhibitor, Kunitz type 2)
- MPZL2 (myelin protein zero like 2)
- BTBD3 (BTB domain containing 3)
- NR4A2 (nuclear receptor subfamily 4 group A member 2)
- TMEM59 (transmembrane protein 59)
- APOE (apolipoprotein E)
- HGFAC (HGF activator)
- RNF13 (ring finger protein 13)
- BTN2A1 (butyrophilin subfamily 2 member A1)
- HAS3 (hyaluronan synthase 3)
- SCNN1A (sodium channel epithelial 1 subunit alpha)
- APLP2 (amyloid beta precursor like protein 2)
- SQSTM1 (sequestosome 1)
- IFNGR1 (interferon gamma receptor 1)
- ERG28 (ergosterol biosynthesis 28 homolog)
- F2RL1 (F2R like trypsin receptor 1)
- IL10RB (interleukin 10 receptor subunit beta)
- PTPRS (protein tyrosine phosphatase receptor type S)
- INHBA (inhibin subunit beta A)
- TGFBR1 (transforming growth factor beta receptor 1)
- F2 (coagulation factor II, thrombin)
- GJC1 (gap junction protein gamma 1)
- PSAP (prosaposin)
- ADGRG1 (adhesion G protein-coupled receptor G1)
- SDCBP (syndecan binding protein)
- STARD4 (StAR related lipid transfer domain containing 4)
- HMGCR (3-hydroxy-3-methylglutaryl-CoA reductase)
- GRN (granulin precursor)
- CD55 (CD55 molecule (Cromer blood group))
- CD81 (CD81 molecule)
- NBR1 (NBR1 autophagy cargo receptor)
- METRNL (meteorin like, glial cell differentiation regulator)
- TNFRSF12A (TNF receptor superfamily member 12A)
- MAP1LC3B2 (microtubule associated protein 1 light chain 3 beta 2)
- ACSS2 (acyl-CoA synthetase short chain family member 2)
- ACVR1B (activin A receptor type 1B)
- JAK1 (Janus kinase 1)
- NDFIP2 (Nedd4 family interacting protein 2)
- FGF19 (fibroblast growth factor 19)
- ABHD3 (abhydrolase domain containing 3, phospholipase)
- NSDHL (NAD(P) dependent 3-beta-hydroxysteroid dehydrogenase NSDHL)
- TPBG (trophoblast glycoprotein)
- TIMP1 (TIMP metallopeptidase inhibitor 1)
- CYP51A1 (cytochrome P450 family 51 subfamily A member 1)
- ELOVL6 (ELOVL fatty acid elongase 6)

Down-regulated or lower (146):
CHAC1, MPP1, KCTD20, HOXA9, ENC1, SELENOW, ZNF296, DOHH, CLN5, DNAAF2, NDUFB8, NFU1, CDC20, DLGAP5, KIF22, NR2F2, LTBP1, TTLL4, SYTL3, TP53, TBC1D9, ZNRD2, IFT22, PBK, ZNF367,
UBE3D, KIF11, ANKRD26, S100A5, TOR1AIP2, NMU, CDK6, CCNF, DIXDC1, HSCB, OIP5, MTFR2, GSE1, AK6, CNOT7, SUV39H1, ZCCHC2, NDUFA3, FOXRED2, MRFAP1, BRIP1, POMP, DTL, COX6B1, ATMIN,
ASF1B, MKI67, ZNF142, ITGB1BP1, PDSS1, HAUS7, PHF19, RRM2, ZKSCAN4, UBE2S, NPC2, LGMN, FBXO5, HELLS, SHCBP1, ODC1, CDCA7, ZCCHC17, MAN2B2, RSAD1, POLR3H, GLUL, TRMT112, COA5, TOP1MT,
PEX26, PTTG1, HIKESHI, NFYB, ARL2BP, FOXD2, RNF166, CRCP, SKP2, CCNB1, ZNRF2, GAMT, GTF2A2, HPSE, NEK2, IFI30, DYNLL1, TK1, DEPDC1B, PLK1, CDCA2, JPT1, COPRS, TPGS2, ZSWIM9,
ZNHIT3, MIS18A, SH3BP4, NIPA2, DAD1, CHURC1, OBI1, WWC2, GLRX5, BAG4, DONSON, CCNB2, ZRANB1, SSNA1, ZNF227, RAD51AP1, SCARA3, CENPM, GINS4, CCN1, CISD3, NFE2L3, BOD1, ZNF576, DDT,
XTBD1, ZBTB24, ANKRD39, TRDMT1, NME6, TYMS, CPVL, AEN, ESCO2, EXO1, NAGA, GGA2, MAGEA6, ANP32A, NCKAP1L, SYDE1, PABPC1, TOP2A, DUSP7, NADK, ZNF76
